Organism: Homo sapiens
Source: Harmonizome dataset LINCS L1000 CMAP Signatures of Differentially Expressed Genes for Small Molecules
Set type: small molecule perturbation
Association: gene-small molecule associations by differential expression of gene following small molecule perturbation
Measurement: gene expression by L1000 assay

Increased expression (63):
1060P11.3 ARG2 ASNS ASS1 ATF3 C2 CAMK2N1 CCK CD1E CD40 CDKN1A CSTA CYP4B1 DDIT3 DDIT4 DIPK1A DNAJB9 FBXL12 FOXG1 FRZB GADD45A GDF15 GOLGA4 GREM1 GSDMB
HERPUD1 HSP90B1 IGFBP5 IGHD IGHM IGKV1-5 IGKV4-1 IGLJ3 IGLV2-23 IGLV3-19 IRF6 JCHAIN LGALS4 LPAR6 MAFF MME MMP12 MSMB MTSS1 MZB1 NUPR1 PCK2 PLCL1 POU2AF1 RGCC
RTN1 S100P SCN3A SDC1 SOX9 STX1A TRIB3 TRIM2 TRIM36 TSC22D3 TSPAN8 VEGFA WARS1

Decreased expression (39):
ABCC5 ADAMTS1 ADARB1 ADRB2 ANK3 AP1S2 AUTS2 BST2 CA12 CD59 CDC25A CRIP1 CXCL1 DDX17 DKK1 EFNB2 ELK3 FBXO11 GPX3 HSPA1A KCTD12 LDHB LRIG1 MARCKS NME4
PRDX2 RBP1 S100A11 SFRP1 SLC16A7 SLC39A6 SLC39A8 SRPX TCN1 TENT5A TIMP3 TSPAN13 TSPAN3 ZBTB38

Gene list: BRD-K10705233_GW405833 hydrochloride_HCC15_6.0_h_40.0_um
